# CRCGN016_MCF10A.TP53.M_24H:C04

Organism: Homo sapiens
Source: Harmonizome dataset Carcinogenome Chemical Perturbation Carcinogenicity Signatures
Set type: small molecule perturbation
Association: gene-small molecule perturbation associations by differential expression of gene following small molecule perturbation
Measurement: gene expression by L1000 assay

indirubin 100.0 um perturbation at 24 h in MCF10A.TP53.M (Carcinogenome)

Increased expression (13):
GPER1, PPARG, PDLIM1, DUSP11, AMDHD2, DHRS2, CHEK1, MNAT1, TIPARP, CNRIP1, ALAS1, GNAI1, BLTP2

Decreased expression (6):
PPP2R5E, DIPK1A, COG2, HSPA1A, LDHD, KDM3A
